Organism: Homo sapiens
Source: Enrichr library LINCS L1000 Chem Pert
Set type: genes differentially expressed after treatment with a drug or compound
Resource: https://clue.io/

Up-regulated or higher (34):
- ADD3 (adducin 3)
- AKAP8L (A-kinase anchoring protein 8 like)
- AURKA (aurora kinase A)
- AXIN1 (axin 1)
- CCNB1IP1 (cyclin B1 interacting protein 1)
- CEMIP (cell migration inducing hyaluronidase 1)
- CHST15 (carbohydrate sulfotransferase 15)
- CLDN3 (claudin 3)
- CLEC2B (C-type lectin domain family 2 member B)
- COCH (cochlin)
- HERPUD1 (homocysteine inducible ER protein with ubiquitin like domain 1)
- HSP90AB1 (heat shock protein 90 alpha family class B member 1)
- HSPH1 (heat shock protein family H (Hsp110) member 1)
- ID1 (inhibitor of DNA binding 1)
- IGHD (immunoglobulin heavy constant delta)
- IGKV1-5 (immunoglobulin kappa variable 1-5)
- JCHAIN (joining chain of multimeric IgA and IgM)
- KIF5B (kinesin family member 5B)
- LEF1 (lymphoid enhancer binding factor 1)
- LYPD1 (LY6/PLAUR domain containing 1)
- MALT1 (MALT1 paracaspase)
- NOSIP (nitric oxide synthase interacting protein)
- POSTN (periostin)
- REC8 (REC8 meiotic cohesin complex component)
- SERPINA5 (serpin family A member 5)
- SLC38A1 (solute carrier family 38 member 1)
- SNAI2 (snail family transcriptional repressor 2)
- SOAT1 (sterol O-acyltransferase 1)
- SPAG9 (sperm associated antigen 9)
- TCL1A (TCL1 family AKT coactivator A)
- TLR4 (toll like receptor 4)
- ZIC1 (Zic family zinc finger 1)
- ZKSCAN1 (zinc finger with KRAB and SCAN domains 1)
- ZNF91 (zinc finger protein 91)

Down-regulated or lower (62):
SOX4 FOXJ3 NAMPT C1S NR1H2 SMPDL3A SUB1 ME1 EIF1AX NFKBIA SPINT2 ATP1B1 TUBB HMOX1 CDK2 AK4 CCL2 ANXA3 FABP7 SOD2 LGALS3 TCIM SFN CREG1 ENO2
TNNC1 C2CD5 UBE2A INSIG1 MCM5 PSPH TAGLN2 S100A8 BID ANK3 LIMCH1 KRT7 KRT8 CBR3 UCP2 SIK1 PIR MGP NEFL LPCAT1 FIS1 CXCL12 KLF11 BASP1 SYNE2
MAFB P4HA2 MARCKSL1 FUCA1 TOP2A CDK1 MTUS1 USP1 GPRC5A C3 SPAG4 IARS2

Gene list: LJP008 HA1E 24H-GSK-461364-0.37
